# LJP006 HEPG2 24H-QL-X-138-3.33

Organism: Homo sapiens
Source: Enrichr library LINCS L1000 Chem Pert
Set type: genes differentially expressed after treatment with a drug or compound
Resource: https://clue.io/

Up-regulated or higher (92):
- AAK1 (AP2 associated kinase 1)
- ADGRF5 (adhesion G protein-coupled receptor F5)
- ADH1B (alcohol dehydrogenase 1B (class I), beta polypeptide)
- AGTR1 (angiotensin II receptor type 1)
- AKAP12 (A-kinase anchoring protein 12)
- ALCAM (activated leukocyte cell adhesion molecule)
- ALDH1A3 (aldehyde dehydrogenase 1 family member A3)
- AOX1 (aldehyde oxidase 1)
- ASPH (aspartate beta-hydroxylase)
- ATP9A (ATPase phospholipid transporting 9A)
- AXL (AXL receptor tyrosine kinase)
- BASP1 (brain abundant membrane attached signal protein 1)
- CAMK2N1 (calcium/calmodulin dependent protein kinase II inhibitor 1)
- CCN1 (cellular communication network factor 1)
- CCN2 (cellular communication network factor 2)
- CCP110 (centriolar coiled-coil protein 110)
- CD55 (CD55 molecule (Cromer blood group))
- CEP170 (centrosomal protein 170)
- CHIC2 (cysteine rich hydrophobic domain 2)
- CYFIP2 (cytoplasmic FMR1 interacting protein 2)
- DKK1 (dickkopf Wnt signaling pathway inhibitor 1)
- DST (dystonin)
- DUSP1 (dual specificity phosphatase 1)
- DUSP5 (dual specificity phosphatase 5)
- DUSP6 (dual specificity phosphatase 6)
- ELK3 (ETS transcription factor ELK3)
- EMP1 (epithelial membrane protein 1)
- EPHA2 (EPH receptor A2)
- F2RL1 (F2R like trypsin receptor 1)
- FABP4 (fatty acid binding protein 4)
- FHL2 (four and a half LIM domains 2)
- G0S2 (G0/G1 switch 2)
- GDE1 (glycerophosphodiester phosphodiesterase 1)
- GOLGA8A (golgin A8 family member A)
- GPRC5A (G protein-coupled receptor class C group 5 member A)
- GREM1 (gremlin 1, DAN family BMP antagonist)
- GRIA2 (glutamate ionotropic receptor AMPA type subunit 2)
- HBB (hemoglobin subunit beta)
- ICAM1 (intercellular adhesion molecule 1)
- IER3 (immediate early response 3)
- IL33R (interleukin 33 receptor)
- INHBA (inhibin subunit beta A)
- IRS2 (insulin receptor substrate 2)
- ITGA6 (integrin subunit alpha 6)
- ITGB5 (integrin subunit beta 5)
- ITPRID2 (ITPR interacting domain containing 2)
- JMJD1C (jumonji domain containing 1C)
- KLF9 (KLF transcription factor 9)
- LONP2 (lon peptidase 2, peroxisomal)
- LRP10 (LDL receptor related protein 10)
- LRP4 (LDL receptor related protein 4)
- LXN (latexin)
- MAFF (MAF bZIP transcription factor F)
- MAOA (monoamine oxidase A)
- MAP1B (microtubule associated protein 1B)
- MAPK13 (mitogen-activated protein kinase 13)
- MARCKS (myristoylated alanine rich protein kinase C substrate)
- MET (MET proto-oncogene, receptor tyrosine kinase)
- MGLL (monoglyceride lipase)
- MKNK2 (MAPK interacting serine/threonine kinase 2)
- MT1HL1 (metallothionein 1H like 1)
- MYO6 (myosin VI)
- N4BP2L2 (NEDD4 binding protein 2 like 2)
- NR2F2 (nuclear receptor subfamily 2 group F member 2)
- NR4A2 (nuclear receptor subfamily 4 group A member 2)
- NRP1 (neuropilin 1)
- NT5E (5'-nucleotidase ecto)
- PDLIM5 (PDZ and LIM domain 5)
- PLAT (plasminogen activator, tissue type)
- PLCB4 (phospholipase C beta 4)
- PPARG (peroxisome proliferator activated receptor gamma)
- RGS4 (regulator of G protein signaling 4)
- RUFY3 (RUN and FYVE domain containing 3)
- SERPINE1 (serpin family E member 1)
- SGK1 (serum/glucocorticoid regulated kinase 1)
- SMAD3 (SMAD family member 3)
- SOX4 (SRY-box transcription factor 4)
- SPOCK1 (SPARC (osteonectin), cwcv and kazal like domains proteoglycan 1)
- SPTBN1 (spectrin beta, non-erythrocytic 1)
- SYT1 (synaptotagmin 1)
- TFF1 (trefoil factor 1)
- TFPI (tissue factor pathway inhibitor)
- TGFBR2 (transforming growth factor beta receptor 2)
- TGFBR3 (transforming growth factor beta receptor 3)
- THBS1 (thrombospondin 1)
- TM4SF1 (transmembrane 4 L six family member 1)
- TMPRSS2 (transmembrane serine protease 2)
- TNFSF10 (TNF superfamily member 10)
- TRIB1 (tribbles pseudokinase 1)
- TRIO (trio Rho guanine nucleotide exchange factor)
- USP6NL (USP6 N-terminal like)
- VCAN (versican)

Down-regulated or lower (79):
ACAT2, AK4, AKR7A2, BIRC5, CADM1, CCNA2, CCNB2, CCNE1, CDC25A, CDC6, CDK1, CENPU, CETN2, CHEK2, CLU, COL1A2, CPVL, CSRP2, CSTA, CTSV, CYP51A1, DDIT4, DDX3Y, DHCR7, DTL,
EBP, EIF1AY, ENPP2, EPHX1, FABP7, FZD5, GINS1, GINS2, GPM6B, HADH, HMGB2, HMGCS1, IDI1, IGL, KIF11, KLK11, KRT14, LIG1, LMO4, MAD2L1, MAGED1, MCAM, MCM10, MCM3, MCM4,
MCM5, MCM6, MSMO1, MYBL2, PCLAF, PHGDH, PI3, PLK1, POLE2, PRKCB, PSPH, PTGDS, RAD51AP1, RFC3, RFC5, S100A7, S100A8, SCD, SHB, SKP2, SPAG5, SPC25, SQLE, TK1, TMEM97,
TOP2A, TUBB2A, UBE2C, VCAM1
